BRD-A07407288
Homo sapiens, Harmonizome dataset LINCS L1000 CMAP Chemical Perturbation Consensus Signatures

Set type: small molecule perturbation
Association: gene-small molecule associations by differential expression of gene following small molecule perturbation
Measurement: gene expression by L1000 assay

Increased expression (189):
LIF, ZNHIT6, PUM3, PTPN12, EPHA2, LBR, MYC, PDGFC, OTUD4, DKC1, TACSTD2, RRP15, NUP153, NEMF, PHLDA1, PPP4R1, SRPK1, TWNK, AFAP1, MAP4K5, KRIT1, CTPS1, BICC1, RASAL2, NOTCH2,
IBTK, GTPBP2, SLC16A4, DUSP5, DHX15, RBM28, NOTCH2NLA, DDX42, FOSL1, PTGS2, NUP50, ECT2, QTRT2, GNL3, SOCS6, SRF, DUSP4, GPR87, NABP1, REV1, POLR3E, DKK1, KLF10, TUG1, TFAP2C,
CKAP4, TVP23B, VEGFA, MCM6, STAMBP, STK32B, SLC20A1, ULK2, UTP25, GTPBP4, URB1, MAP9, ADGRG6, U2SURP, HAS2, SRSF7, SLTM, CYP24A1, PICALM, ZC3H11A, MAP2K4, VPS54, ABCE1, INAVA, MTMR1,
FHL2, HPS4, DNAJC2, DUSP7, NAB1, IGFBP1, SSH1, TRIM44, PXDC1, KLF3-AS1, SMAD3, DUSP6, ELK3, BTG4, DDIT3, RANBP2, ZNF638, TCF12, COBL, TMEM33, NR0B1, INSL4, LTN1, MMP20, STAM2,
LAMB1, ERBIN, WDR3, DDX18, TRAPPC11, DDX21, MCL1, KIF2A, HOMER1, WAPL, NOC3L, CD2AP, ODR4, RASA1, KRT81, PRKD1, TRIB1, CDC5L, TMA16, UPK1B, TM4SF1, ALDH8A1, EGR2, ADAM8, PIK3C3,
ZNF141, NUP54, MAK16, MINPP1, CCNT2, AGO2, TOMM70, AGFG1, ARF6, BAZ1A, STK26, PPM1B, TMEM156, MPRIP, MAP4K3, WWP1, CDC73, HNRNPDL, PKD2, ARFIP1, TOPBP1, ZNF84, CLCC1, BHLHE40, DEK,
ADSS2, GATAD1, PHF10, ATAD2B, PRAME, E2F3, ALDH1A3, POLR2B, GSAP, WWC3, FBXL7, KCNMA1, SOCS5, MAT2A, EFS, IL17A, PAK1IP1, PPRC1, SRSF3, DDX10, LARP6, VEGFC, NCBP3, BRIX1, PRKAR1A,
ST3GAL6, LBH, TPTE, SKI, FBXL5, NCK2, PER2, B4GALT5, UTP14A, RCOR3, MTMR3, GEMIN4, DDX5, CYP39A1

Decreased expression (284):
NDUFS7, GPX4, TMEM160, TAF10, RAB4B, COPE, EIF3K, UQCRC1, CORO1B, AKR1A1, SSNA1, MARCHF2, ATOH1, NDUFS8, DBP, SIRT6, DCXR, SNRNP25, MYO15A, PRPH, PSMD8, LAMTOR2, MECR, PCYT2, EDF1,
UBE2M, RABAC1, CCDC28B, BSG, ETHE1, PAMR1, LGALS4, GPS1, BRMS1, ILK, TOLLIP, NDRG4, SELENOW, PPP1CA, CALM3, CUEDC2, RBM42, ZFPL1, TBCB, HRAS, LSM4, UQCR11, UAP1L1, MOSPD3, HS1BP3,
PSMB3, LSM7, ZDHHC24, TADA3, COX6B1, GET3, SNX17, TMEM53, NDUFA3, COX5B, ZFTRAF1, NHERF1, ATP5F1D, MRPL12, USF2, DDX49, RAB3A, ISG15, NDUFB11, NDUFB7, AP2S1, ACOT8, BCL7C, MAPK3, MAP2K2,
ATP6V0E2, ARMC7, PIN1, NADSYN1, PSMC4, ZDHHC3, MRPS12, APLP1, OAZ1, AURKAIP1, GNAI2, POLR2L, MXD3, JPT1, UROS, MYBPC3, R3HCC1, SPRING1, CENPO, PLA2G4C, CEBPA, DMAC2, PLEKHJ1, RAC3, RPL36,
MPDU1, ZMAT5, COMMD9, RPS6KA1, GNAO1, SURF1, GAMT, KCNQ3, GFUS, AKIP1, NPDC1, SLC29A3, MRPL23, ETFB, STMN2, DOLPP1, CACNB3, DAD1, SIRT2, ATP2B3, IFITM3, NDUFB8, COX8A, CLPTM1, NDUFA7,
TOMM22, CDK5R2, SCNM1, SZRD1, GCAT, BBLN, ACOT7, ZNHIT1, PPP2R1A, SCAMP2, HNRNPL, PXMP2, UBE2S, DNAJC4, HMHB1, CAND2, ANAPC15, SDHAF1, ATP13A2, AAMP, ZNF286A, GDPD2, PTCRA, CORT, LIN7B,
GRB2, SPINK4, ARL6IP4, MAP4K2, NUTF2, SYT5, NEFM, DENND1C, PCBD1, FZR1, PAFAH1B3, LMAN2, BAD, SAE1, PEX16, GADD45GIP1, FLT4, ISOC2, PAK4, ECH1, POLR2J, ABCB8, PSMD13, RUVBL2, FLAD1,
FSHB, CDK5, NRXN1, CYC1, ERI3, DNAJA4, IDH2, DCAKD, EIF5A, B3GNT4, HAND1, ARPC1A, COX6A1, ACTMAP, FANCC, CENPX, CSF1R, PMVK, SLC25A23, GREB1L, PCBP3, COPG1, AK1, LILRA4, PPP4C,
MAB21L2, KCNJ14, MYBL2, SLC18A3, TMEM115, ABHD4, MARK4, ATP5MC2, PPARA, IL10RB, RPS6KB2, KDELR1, LIG1, PSMD4, HOXC8, ATP1A3, BORCS8, SSBP3, PYY, TSHB, GSN, RAB5C, EPHA4, GH2, BRSK2,
VAMP5, GFER, RENBP, CALY, ATP5PD, CERS4, SYT2, HIGD2A, ARFIP2, ERCC2, SYN1, GPX1, B4GAT1, COX4I1, CLEC10A, CAPN5, NAA10, CASR, KIF1B, KCNQ1, SNRPA, MYH7B, IGFLR1, FADS3, SLC5A5,
FAM174C, APRT, REEP2, RPL13, PSMD3, MAN1B1, C1orf159, RIMS3, PRMT7, ARHGDIA, GNG3, RPLP2, JAM2, MEG3, IHH, NOX1, ELK1, USP39, DEPP1, GPI, TSR3, PHF7, PTCH1, NCLN, TM7SF2,
MAPKAP1, SNRNP40, TBX19, FANCA, RFX2, SYNGR2, RNASEH2A, CEP70, CREB3
